Organism: Homo sapiens
Source: Harmonizome dataset Tahoe Therapeutics Tahoe 100M Perturbation Atlas
Set type: drug perturbation
Association: gene-drug perturbation associations by differential expression of gene following drug perturbation
Measurement: gene expression by RNA-seq

Increased expression (100):
FN1, POTEF, HSP90AB1, MYH9, FNDC3B, PCBP2, NPM1, HSP90AA1, TPM3, GRB10, HNRNPA1, CALR, EEF2, SCD, YWHAZ, TRIO, CTNNB1, NDRG1, MSN, CTNNA1, PLEC, ZFP36L1, HMGA1, UBC, APLP2,
ASPH, GPRC5A, APP, FXR1, PTK2, RNF145, ITGA2, ENO1, HNRNPDL, DSPP, EIF4G2, HNRNPU, PGK1, VEGFA, UBA6, RPL3, LAMB3, ADAM9, RPS18, PKM, MACF1, FLNB, PRRC2C, TMF1, MCL1,
MYO6, DYRK1A, RCOR1, RBPJ, PTMA, P4HA1, MYO5B, AKAP13, LDHA, FHIP1A, SLC2A1, LPP, TPM4, SETD5, KDM6A, PPP1R15A, HNRNPH1, SEMA3B, ITCH, DSCAM, WAC, DNAJC5, HDGF, IRF6, LAMC2,
DHFR, KMT2C, MAP4K4, CD46, SLMAP, FAM13A, MYL6, KRT18, IQGAP1, CCNL1, EZR, MSI2, PICALM, EIF4G1, YTHDC1, CCNY, CSDE1, ADAR, SEC23A, CANX, ATP13A3, GBE1, ENO2, TBL1XR1, ITGB1

Decreased expression (100):
GAPDH, HSPA5, FTL, ACTG1, TMSB10, TPT1, RPL35A, RPLP1, RPL34, S100A10, RPL8, HSP90B1, RPLP2, RPS19, RPL23, CD55, FTH1, RPS8, IGFBP3, RPL30, RPL12, IFI27, RPS6, TM4SF1, MT2A,
EFNA5, RPL32, RPL28, IFI16, RPS16, RPS21, RPL27A, LOC112694756, RPL9, RACK1, RPLP0, IFI6, ARF1, RPS5, WSB1, TAF1D, NCOA7, ALCAM, EGR1, S100A9, RPL36, SLC38A1, RPL11, ARL6IP1, SP100,
RPL35, OSMR, EGFR, RPS27A, ISG15, RPS15, RPL19, HMGB2, RPS10, IFITM3, HMGB1, TBCA, PPP2R3A, RPL17-C18orf32, DCBLD2, TMEM263, CCNI, RPL37, RPS24, RNF19A, RPS29, VDAC1, SOX4, CRABP2, RPL4,
BLZF1, LGALS1, NABP1, NPC2, FBXL2, LY6E, EIF1, RPL37A, CTSD, SMIM14, ASTN2, RPL36AL, EXT1, PPDPF, RRBP1, LOC102724023, NME2, TNFRSF10B, RPS25, ELL2, COXFA4L3, RPL7A, HERC4, UQCRB, RPS23

Gene set: Methotrexate_NCI-H2347
Methotrexate perturbation in NCI-H2347 cell line (Tahoe Therapeutics)
